Organism: Homo sapiens
Source: Enrichr library LINCS L1000 Chem Pert Consensus Sigs
Set type: genes differentially expressed after treatment with a drug or compound
Resource: https://maayanlab.cloud/sigcom-lincs/#/Download

Up-regulated or higher (246):
CCNA1, TSC22D3, MCL1, CDV3, TESK1, SDHD, HBP1, UFM1, EVI2A, IMPA2, KAT6A, CNOT8, MAP3K4, TXNIP, DEFB1, SNX13, CRYZ, DCP2, BAZ2B, RAB2A, COXFA4, CLIC5, SLC33A1, EFCAB14, EMC2,
FCGR2B, VEZF1, SLC25A24, PPP2R5A, ASCC3, LRIF1, GSTM2, DUSP11, PEG10, CLEC2B, CREG1, YIPF5, C2CD2L, GDF15, NUPR1, ETS2, HIPK1, KLHL24, PCSK1, TGDS, RPF1, SLC19A2, MOAP1, RCOR1, ANKRD49,
ARL4A, SOX4, NRAS, ACTR10, LGALS8, PCK1, POLR2K, ATG3, USP1, SCP2, WDR26, ALDH6A1, IL1R1, SELENOP, TM2D1, GMNN, RSRP1, ATAD2, INHBE, GNAI3, TFF3, STX3, TCAF1, TSPAN3, NFIL3,
STXBP6, CFI, SLC1A4, TFPI, IL13RA2, ESRP1, AKAP11, SCML1, GABRE, CAPZA2, SNX2, MBIP, AP5M1, AKTIP, PAPSS2, NEK7, IL6ST, PRP4K, ISCU, CLIC2, CTSD, SAMSN1, STX1A, ASL, PELI1,
CASK, CLIC4, GABPB1, AP1G1, DUSP6, IDI1, PSAT1, SEC24C, GREB1, LAMTOR3, ACBD3, CDK2AP2, ASCL1, EIF1B, ABCG1, COPB1, CLDND1, FOXO4, MS4A4A, SSR1, PID1, SPTLC2, ARHGEF2, GBP2, MAOB,
KDM5B, EIF4A2, SEC24D, FOLR2, ZNF318, TERF2IP, KLK10, SEC14L1, SEL1L, IRF8, IL18, WT1, CDKN2AIP, NRBF2, KLK11, ZFP36, RAP1A, MAGEA3, ASS1, HADHB, GAB2, RANBP9, CNIH4, ERBB3, TDP2,
BET1, SELENOT, PJA2, GCH1, RSL24D1, IGFBP2, HMGCR, EGR3, BHLHE40, MAOA, SECISBP2L, RCHY1, ATP6V1H, RNF139, PCSK5, VCPKMT, ATP6V1A, KRCC1, CTH, PDGFRA, SEC62, TMEM59, POLB, LMNB1, MAGEA6,
SQLE, PTPN1, SELL, PROSER1, RABGGTB, CSGALNACT2, DHCR24, RAB1A, SELENOF, SERINC1, CCNA2, ELF1, ZNF672, ENPP2, HERPUD1, RAD9A, CEBPB, NDUFB5, TRAM1, ATP6V1B2, STAR, NOAZFP, C7, ZNF451, GNS,
SFTPB, PEG3, HMGB2, DNAJB9, MEST, LYVE1, HSPB8, DDIT4, BCHE, ZBTB14, FIP1L1, PRRC1, TFRC, CXCL13, SERINC5, CD200, FCHO1, TMX4, ABCA8, EIF5, MFN1, SUCLG1, UNC13B, IGF1, CCNL1,
PLAC8, IFNGR1, CLDN1, RBP4, ATP6V1G1, ATP6V1C1, SEC24A, CCL18, CHIC2, SFTPD, BCAS2, KCTD12, VPS4B, TNFAIP1, EZH2, BDH1, PSMD5, TJP1, LMO4, MPC1, XBP1

Down-regulated or lower (248):
ABCC4, ABHD17A, ACTN1, ADM, AEBP1, AGPAT5, AKAP12, AKR1B1, ALDH3A1, ANGPTL4, ANPEP, APBA2, AQP3, ASPN, AXL, AZGP1, BBOX1, BCAR3, BIK, BSG, C3, CA12, CA2, CADM1, CAPN2,
CAPN6, CAVIN3, CCDC85B, CCL5, CD151, CD8A, CD9, CDCP1, CDH6, CDK2AP1, CNP, COA3, COL11A1, COL3A1, COL5A2, COL6A2, COL6A3, COL9A2, COMP, CRABP1, CRABP2, CROT, CSRP2, CST1, CST4,
CSTA, CXCL14, CYBA, CYP1B1, DBN1, DLC1, DUSP4, ECM1, EEF1A2, EFEMP2, EFHD2, EIF5A, ELK3, ELN, EMP3, ENPP1, EPHA2, EZR, FABP4, FABP5, FABP7, FBN2, FGFR1, FGFR3, FHL2,
FJX1, FKBP1B, FOSL1, FOXC1, FOXF2, FRZB, FSTL1, FXYD5, FZD2, FZD7, GABRP, GADD45B, GAL, GALE, GALNT1, GALNT14, GALNT2, GATA3, GPRC5A, GPX1, GUCY1A1, HERC6, HOMER3, HOXC10, ID3,
IER3, IFI6, IFIT1, IGFBP6, IL1B, INHBA, INPP4B, ISG15, ITGB4, ITGBL1, JAM3, KCNJ16, KRT14, KRT15, KRT17, KRT23, KRT5, KRT6B, KRT7, LCN2, LDHB, LDLRAD4, LEF1, LGALS1, LMO2,
LOXL2, LRRC15, LRRC17, LTBP1, LTF, LYN, LYZ, MB, MCM7, MEIS2, MGP, MID1, MIF, MME, MMP7, MMP9, MRPL12, MRPL23, MSMB, MT1G, MTCL1, MX1, MXRA7, MYL9, MYOF,
MZT2A, NME4, NNMT, NRN1, NXN, OGFOD3, OGFRL1, PARP12, PDE4A, PDE9A, PDGFD, PDGFRL, PDLIM1, PDLIM4, PDLIM7, PERP, PFKP, PHKA1, PHLDA1, PIP, PITPNC1, PLBD1, PLK2, PLN, PNMA2,
PON2, POSTN, PPDPF, PPP1R3C, PROM1, PSCA, PTPRK, RAI14, RCBTB2, RCN1, REG1A, RSAD2, S100A2, S100A9, S100P, SACS, SCAMP4, SCUBE2, SDC1, SDC4, SERPINA3, SERPINE2, SERPINF1, SFN, SFRP1,
SHOX2, SLC14A1, SLC16A6, SLC19A1, SLC22A4, SLC27A6, SLC38A10, SLC4A4, SLC6A8, SLC75A1, SOCS2, SORBS1, SORBS3, SOSTDC1, SOX9, SPOCK1, SRI, ST6GALNAC2, STC1, STEAP1, STK39, TAGLN, TBC1D1, TGFBI, THY1,
TIMP3, TLE2, TM4SF1, TMED3, TMEM158, TMEM204, TP53, TPI1, TPM2, TRAF3IP2, TRIM29, TSPAN1, TSPO, TUBB4B, VIM, VTCN1, VWA5A, WNT5B, WWOX, ZC3H4, ZNF423, ZNF91, ZSCAN18

Gene list: NSC-625987
